Organism: Homo sapiens
Source: Harmonizome dataset Tahoe Therapeutics Tahoe 100M Perturbation Atlas
Set type: drug perturbation
Association: gene-drug perturbation associations by differential expression of gene following drug perturbation
Measurement: gene expression by RNA-seq

Increased expression (100):
HSP90AA1 PM20D1 MCL1 DST COL5A2 PDE4D COL8A1 IGFBP3 PRELID2 PCBP2 CTIF RPL3 NCOR2 PITPNC1 EEF2 FLNA SMOC1 RPS12 ADARB2 PKM PTPRM LAMA5 ITPK1 RAD51B DOCK5
LSAMP MSN POTEF CREB3L2 ZSWIM6 FLNB SDK1 MYH9 AGAP1 MAFK BMP6 RPS17 NDRG1 RPS19 ATP2B1 MAML3 INTS6 PTEN DYNC1H1 UBC PLEKHA5 IRS2 GPRC5A GBE1 RPS3
SLC39A8 VMP1 SLC2A3 FMNL2 NHS AUTS2 FN1 PDE10A DENND1A COL4A6 RPS4X CTBP2 SLC2A13 ESYT2 RACK1 DPP10 TPM3 SRRM2 CSRP1 GPC6 RPL37A RPL9 MAP7 IMMP2L HERC4
TENM2 CTNNA1 RPL23 XYLT1 ZMIZ1 TNRC18 PPFIA4 OGDH EIF5 LMNA MACF1 HIVEP2 HNRNPA2B1 FAT1 SPTBN1 DOCK4 RPS27A CHL1 HDAC4 FAM168A PCDH9 RPL21 RPS23 TBXT HNRNPA1

Decreased expression (100):
NAMPT, CD55, GDA, CYP1B1, HSPA5, CXCL8, CDH11, SMYD3, TFPI2, HSP90B1, ASPH, EFNA5, ELL2, SLC7A11, SPOCK1, TXNRD1, ADAMTS6, CANX, TM4SF1, RASSF8, BZW1, NCOA7, SLC7A2, NEK7, SEMA3A,
PLCB1, BMERB1, MDM2, SPAG9, MYOF, RBMS3, ABL2, NPAS2, SAMD4A, PSD3, TRIO, TGFBI, AKR1C1, ANXA2, S100A6, STC1, PGK1, TAF1D, OGA, ENAH, RPLP0, ARF1, TNPO1, OSMR, PTMA,
ERRFI1, GAPDH, RBM39, TMSB4X, NUFIP2, NRCAM, LAMA1, FNDC3A, PCBP3, ATAD1, YWHAE, KDM3A, PTGR1, LMAN1, ABCC2, MORF4L2, SERPINB2, PHF20, ITGB1, KYNU, CTSC, STXBP5, ZBTB38, RTN4, NAP1L1,
SLC25A37, NIPBL, IARS1, GOLGA4, CD44, BRWD3, VDAC1, ASH1L, FAF1, TMX4, RPS24, EPB41L3, ACBD6, RGS2, ZNF804A, CDC42BPA, MAP3K2, CHML, RPS6KC1, PJA2, FRMD4B, INHBA, LIMCH1, ABLIM1, FBXL13

Gene set: Rimonabant_NCI-H460
Rimonabant perturbation in NCI-H460 cell line (Tahoe Therapeutics)
